Organism: Homo sapiens
Source: Enrichr library L1000 Kinase and GPCR Perturbations
Set type: genes differentially expressed after knockdown, knockout, mutation or overexpression of the named gene
Resource: https://clue.io/

Up-regulated or higher (300):
ABCA4, ACOXL, ACSBG1, ACTL6B, ADAM22, ADAM3A, ADAM7, ADAMTS12, ADCY10, ADRA1A, AFF3, AIRE, AKAP3, AKAP6, ALOXE3, AMELX, ASB4, ATP2B3, ATXN3L, ATXN7L1, BBS9, BPNT1, BPY2, BTBD7, BTC,
BUD31, C22orf31, C22orf46P, CACNA2D1, CAMKV, CATR1, CCDC121, CCDC186, CCR8, CCT8L2, CDH20, CDK3, CDKL5, CDKN2A-AS1, CDON, CDY1, CEP164, CERNA1, CFAP68, CHRNA4, CHRNB3, CHRNB4, CILK1, CLCA3P, CREB3L1,
CRHR2, CT55, DAZL, DCAF1, DCTN1, DIAPH2-AS1, DKFZP434A062, DLGAP2, DLX4, DNAJC28, DOT1L, DRD3, DRP2, E2F2, EEF1B2, ELK1, EPHB1, FAM120C, FAM135A, FAM13C, FAM182B, FAM215A, FAM76A, FBXO24, FBXO4,
FGF16, FN3K, FOXD2, GABRA3, GALR1, GAN, GBF1, GBX2, GDAP2, GLE1, GLRA3, GP5, GPR68, GPR75, GPX5, GRIK2, GRIK4, GSTM4, GSTT4, GTPBP1, H3-4, HDLBP, HECW1, HEXA-AS1, HLA-DOA,
HOXB1, HTR2A, HYAL4, IDI2-AS1, IFNA1, IFNA2, IFNA6, IL12RB1, IL16, IL36R, IL9R, IMPG1, IRF5, ITSN1, JAK3, KCNH1, KCNH6, KCNK13, KCNV2, KIAA1654, KIF25-AS1, KIF26B, KIR2DL3, KIR2DL4, KIR3DS1,
KLHL4, KMT2D, KRT9, KRTAP1-3, KRTAP2-4, KRTAP4-7, KRTAP9-9, LILRP2, LIMD1, LINC00588, LINC00837, LOC100130741, LOC100131298, LOC100287483, LOC100505870, LOC100505960, LOC100507164, LOC1720, LOC257152, LOC441601, LOC51145, LOC644450, LPAL2, LUZP2, MAGEB4,
MAP4K1, MASP1, MBD2, MC3R, MCF2L2, MED14, MGAT5, MIER2, MIP, MIR622, MLNR, MMP16, MORC1, MRTFA, MTMR7, MTMR8, MTSS2, MYEF2, MYO3A, MYRF, NASP, NCKIPSD, NCR1, NDUFAF5, NECTIN1,
NF2, NME8, NOP14-AS1, NPVF, NPY2R, NR2C2, OLAH, OPRD1, OPRM1, OR10C1, OR2B6, OR2F1, OR7E87P, PAFAH2, PAPOLB, PBOV1, PCDH11X, PCDHA2, PCDHB8, PDE11A, PDE12, PDE6C, PDPR, PHEX, PIK3R4,
PIWIL1, PKD1L1-AS1, PKD2L2, PMS2P2, PMS2P4, POLR2J4, POU2F3, POU6F2, PPP4R4, PRDM9, PRKCE, PTPN21, PURG, RAB9BP1, RAD21L1, RBBP9, RBP3, RFPL1, RFX3, RIMS2, RNF17, RPL14, RPL17, RPL7, RPS28,
RPS3A, SAFB, SCAND2P, SCN8A, SCTR, SEC14L4, SEMA3D, SLC4A10, SLC9A3, SLCO1A2, SMAD5-AS1, SMG7-AS1, SMIM2, SND1, SNX29P2, SOAT2, SOX1, SOX14, SOX30, SPATA1, SPATA31C2, SPATA31F2P, SPICE1, SRRT, ST8SIA3,
STAM2, STAMBPL1, SURF2, SYCE1L, SYNGR4, TAAR3P, TACR3, TBC1D22B, TBC1D2B, TDRKH, TEX12, TEX13A, THAP9, THPO, THRB, TNP2, TNR, TOP3A, TPI1, TRIM10, TRMT44, TRPC5, TRPM1, TSBP1, TTLL5,
TUBB7P, USH2A, USP2, USP49, VCPIP1, VCX2, VDAC1, VENTXP1, VHL, WNT3, XYLB, ZNF155, ZNF280A, ZNF280B, ZNF286A, ZNF440, ZNF550, ZNF609, ZNF674, ZNF780B, ZNF80, ZNF81, ZNF839, ZNRF4, ZPR1P1

Down-regulated or lower (300):
ACHE, ACR, ACTG1, ADAM20, ADAM30, ADGRV1, ADM2, AGPAT3, AGPAT4, AGTR2, ALDOA, ALPK3, ALX3, AMN, ANKMY1, APBB1, APOL5, ARL4D, ARMCX4, ASIP, ASXL1, AVP, B3GAT3, BARX1, BEAN1,
BTN2A1, CABP2, CACNA1C, CAPN11, CAPN6, CASP10, CAV3, CBL, CCDC33, CCDC71, CCDC9, CCIN, CCL16, CDH15, CDH4, CELF3, CFAP74, CHRD, CHRM2, CHRNE, CIT, CLCF1, CLXN, COLQ, CRHR1,
CROCCP3, CSNK1A1, CSNK1G1, CXCR1, CYRIB, DAB1, DDX28, DENND6B, DGCR5, DIO3, DMPK, DMWD, DNAH7, DNAI4, DNAI7, DUX1, DYM, EFR3B, EMC6, EPB41L4A, ERICH1, EXOC7, EZH1, FAM110D, FAM153A,
FAM204A, FAM224A, FOXN3-AS2, FSCN2, FXR2, G6PC2, GALR3, GAPDH, GGTLC2, GIPR, GJA9, GLRX3, GNAT1, GP9, GPATCH4, GRIN2B, GRK1, GUCA1B, H2BC13, HAND2, HCRTR2, HGC6.3, HGFAC, HIF3A, HMGB1,
HMHB1, HNRNPA2B1, HOXD9, HR44, HTR6, IBA57, IBTK, IFNA10, IGHMBP2, INHBC, JPH2, KATNBL1, KCNAB3, KCNC2, KCNG1, KCNJ14, KCTD2, KIAA1614, KIR3DX1, KPTN, KRT19P2, KRT32, KRT38, KRT84, L3MBTL1,
LATS1, LHX5, LINC00260, LINC00474, LINC02249, LMTK1, LOC100506571, LOC399904, LOC730227, LOC80054, LRCH1, LRRK1, LTB4R2, LTC4S, LY6G6E, MACROH2A2, MAK, MED13L, MEF2A, MPPED1, MRPS12, MRPS16, MS4A5, MTNR1A, MUC8,
MYBPH, MYF5, MYH8, MYOD1, MYOG, NAA35, NAGLU, NAT8B, NCR3, NEK11, NFE2L2, NFKBIL1, NKX2-5, NOL11, NOS1, NPHS1, NPY4R, NTRK3, OBSCN, OCLM, OGFOD2, OGFR, OR10H3, OR12D3, OR1F2P,
OR2J2, OR2S2, OR7A17, OR7C2, OSGIN2, OTOR, PAPPA2, PAX7, PCDHA10, PCDHB11, PCDHGB5, PCDHGC3, PDE6B, PDGFB, PGGT1B, PHF1, PHLDB1, PIDD1, PIGL, PKD1, PLAAT2, PLEKHA4, PLEKHM1, PLXNA2, POU6F1,
PRKN, PRORP, PRX, PSORS1C1, PTAFR, PURA, PVT1, QPCTL, RAB40A, RAB40AL, RAPSN, REL, RGS6, RGSL1, RITA1, RNH1, ROM1, RPL18, RPL23AP53, RPS14, RPS16, RPS21, RPS4Y1, RREB1, RSL1D1,
RTEL1, RXRB, S1PR2, SAA3P, SCN2B, SCNN1D, SFSWAP, SGSH, SLC15A3, SLC17A1, SLC17A2, SLC18A1, SLC20A2, SLC22A17, SLC49A3, SLC4A5, SLC5A4, SLC66A3, SLC7A9, SLC8A1, SMAD6, SMOX, SNPH, SPIDR, SPIN2A,
SPTBN4, SRCAP, SRPK3, ST7L, STARD3, STAT5B, SYT12, TAF6L, TAS2R16, TAS2R9, TBKBP1, TBX10, TBX4, TFAP4, TGOLN2, TMC7, TMED1, TMLHE, TNPO2, TPPP, TPT1, TRADD, TRBC2, TRIM46, TRMT61A,
TRPC1, TRPV5, TRPV6, TUBA1B, U2AF2, UBOX5, ULK4, VRK3, WNT6, WRNIP1, XIAP, ZBTB7A, ZFP64, ZFR2, ZNF133, ZNF134, ZNF135, ZNF211, ZNF324, ZNF419, ZNF44, ZNF473, ZNF556, ZNHIT3, ZSWIM8

Set: CHRM3 knockdown 96h PC3
